Organism: Homo sapiens
Source: Harmonizome dataset LINCS L1000 CMAP Signatures of Differentially Expressed Genes for Small Molecules
Set type: small molecule perturbation
Association: gene-small molecule associations by differential expression of gene following small molecule perturbation
Measurement: gene expression by L1000 assay

Increased expression (102):
ZFPM2, CXADR, SCNN1A, COPA, NLRP2, EREG, SRD5A1, DPYSL3, MMP11, CNN3, PRAME, VCAN, ALDH5A1, SH3BGR, COL5A2, MDFIC, SST, BSG, FST, AIDA, ALOX5AP, SLC4A4, SPARC, NMU, SEMA3A,
GLUD2, CLC, UNC13B, COL1A2, TMEM47, LUM, CLEC2B, SCARB2, GULP1, SCG2, VIM, ANOS1, CD36, NR2F1, TNNT1, 1060P11.3, MSN, CFD, ENO1, GPM6A, COL3A1, IFITM1, POLR2E, ABHD17A, S100A9,
P3H2, CALD1, PCSK6, ANXA1, H2AC6, MUC16, CYBRD1, TTC3, ERAP1, TMSB15A, SPAG16, CHGB, DKK3, ADAM10, OGT, PRKACB, GBP1, PDIA3, HLA-C, COL6A3, PLS3, MAOA, TRIM2, THY1, FBN1,
FN1, SORD, AP3S1, ARL4C, CCN2, PRKCI, EIF5A, SDHC, TPM2, GLO1, ZNF532, COL11A1, DDAH1, TSPAN12, PLA2G2A, H1-2, TMEM158, CRELD2, PEG10, DCN, AEBP1, OLFML2A, ACP3, ACTR2, ID4,
MAPK1, PRG2

Decreased expression (192):
EXOSC4, NUFIP1, RRP1B, TSKU, GEMIN4, RIOK2, CHD1, PELO, MYB, NUP98, MGAT2, PSPC1, HES1, GTSE1, ATP1B1, EIF4B, PDS5B, ZFP36L2, UBE2C, PTRH2, ALDH1A1, RAE1, UMPS, SETD5, NGDN,
MCM10, NXT1, GGNBP2, GABPB1, PLPP3, PFKP, TBPL1, CCNF, DLGAP5, PATZ1, MKI67, UTP3, KYNU, LMO2, CHERP, AURKA, ALKBH1, ZBTB1, MED17, CGRRF1, GEMIN2, TBX2, ELF1, IMP3, KEAP1,
DDX28, GCH1, ACBD3, POLE2, PLK1, KIF2C, RYBP, H2AX, DKK1, ISG20L2, KIN, DDX39A, DNAJB1, TEX10, DNAAF2, SLC6A14, TAF5, TAF4, TIMM9, SCAF8, WSB1, PPM1D, IGHM, TUBD1, IGF1R,
CDC20, GEM, PARP2, ADNP, CSTF1, TASOR2, CDKN3, CKS2, HSPH1, IER5, ZBTB24, SEPHS1, CEBPB, PRC1, NCAPH, MED13, TRAF4, STIL, DCPH1, ZNF443, TXLNA, INTS5, RABIF, SAP30, PDGFA,
KPNA2, DLC1, BUB1, BRPF1, TSC22D2, SMAD7, CA12, TRIM32, FOXO3, HSPA6, NR2F2, CEBPZ, BAZ1A, RIOX1, HSPA14, SOX4, SLC19A2, TENT5C, AXIN1, POLG2, BLCAP, VCPKMT, GOSR1, RPP38, RARRES1,
TFF1, E2F6, PFKFB3, CHSY1, GATA3, PROM1, THAP11, NFKBIA, ARMCX6, MYC, CEBPA, COIL, BAG5, ZMYM2, ASF1A, AKR1C3, RRS1, TBP, BAG3, PPP1R12A, RAP2B, TACSTD2, GTF2E1, SUV39H1, JMJD6,
NKX3-1, KIF14, DBF4, GRWD1, SLC30A1, ADO, NDC80, NRIP1, PIK3R1, TACC3, CCNA2, YRDC, SMG8, RNF113A, DPF2, MAP2K3, XBP1, NET1, APPBP2, CDC25A, RPL36AL, IGFBP4, ESR1, ZC3H4, MCL1,
NOL11, CDKN1B, NQO1, ZHX2, RBM15, SFN, TNPO1, WEE1, CDCA4, JCHAIN, CENPA, POU2AF1, CDR2, TSPYL5, SLC25A44, FHL2, ARL4A

Gene list: BRD-U51951544_-666_MCF7_6.0_h_10.0_um
